Set: Spaceflight Photoreceptor Oxidative Stress-Related GSE131954 1
Species: Mus musculus
Database: Enrichr library RNAseq Automatic GEO Signatures Mouse
Study: GSE131954
Set type: genes differentially expressed between conditions of a GEO RNA-seq study

Up-regulated or higher (250):
H2az2, Ppa1, Ccar1, Isl1, St13, Whrn, Prdm9, Slc16a3, 3110001I22RIK, Tmem50b, Arhgap15, Hspa5, Gramd2a, Lrp13, Wdr90, Eef2, Wwc2, Pde8a, Kbtbd6, Frmpd1, Hltf, Nktr, Suv39h2, Magi3, Srsf11,
Cdk2ap2, mt-Co1, Racgap1, Dnajb2, Cxxc4, Amy1, Ranbp6, Ethe1, Ctnna1, Hjurp, Abca7, RP23-74O12.6, Ints13, Paip1, Oat, Rps8, Creb1, Lgmn, Manf, Cep95, Ccnl2, Dnajc9, Ppp1r42, Zfp322a, Jkamp,
Pdia3, Mcm10, Cfap70, Tspan5, Taf12, Sik2, Mbd4, Krt18, Itga9, Per3, Uqcrh, Cep83, Xbp1, Srpk2, P4ha1, Casz1, Ogt, Clk1, Cabp5, Lhfpl3, Cacna2d4, Npepps, Ppef2, Lrrc2, Tecrl,
Mkks, Pik3r5, Btaf1, Prnp, Dnajb4, Cfap210, Zdhhc5, 2610008E11Rik, Gnaz, Rnf181, Il1rap, Zfp207, Cdk17, Slc35g1, Atp10a, Lrrtm4, Gtf2e1, Phkg1, Ythdc1, Aldoa, Zrsr2-ps1, Cyp2d22, Rsrc2, Ankub1, Ebpl,
Ppp2r1b, Rorb, Ufsp2, Top1, Scn4a, Lrfn2, H2bc4, Slx1b, Gpr156, Bbof1, Cenpn, Pacrg, Kdm6b, Wsb1, Tmem107, Mospd1, Mindy2, Fabp12, H2bc6, Prr11, Luc7l, Nphp4, Pias2, Hsp90aa1, Ide,
Nin, Drd4, Fbxl5, BC034090, mt-Co2, Adamts5, Ckmt1, Slc66a3, Prkag3, Creld2, Tbc1d32, Lrrc27, Pnpla3, Pfkp, H3c14, Calb1, Cox20, Btbd10, Zfp329, Slc4a10, Zfr, Tra2a, Mapk1ip1, Fam162a, Kif15,
Csf2ra, Clybl, Cfap96, Slc1a7, Dock8, Optn, Aqp1, Lpin2, Fgfbp3, Fundc1, Rp1, Hsp90b1, Dmtf1, Rnf207, Selenbp1, Pcp2, Phf23, Commd3, Sp4, Ncapd3, Lman2l, Srek1ip1, Zfc3h1, Psma3, Snrk,
Rad54b, Npat, Rexo4, Pcp4l1, Sycp1, Pld2, Rcvrn, Gpbp1, Khdrbs3, Zfp804b, AC152063.15, Ccna2, Fam110a, Tasor, Irf7, Fxr1, Dusp11, Dnai4, Cys1, Zfp125, Ndst3, Zscan26, Cpsf6, Lpcat1, Pter,
Wdr20, 9330159F19Rik, Cyb5d2, Gpr101, Plekhb1, Mapre1, Ahi1, Zmat1, Higd1a, Ptprz1, Folh1, Rack1, Rassf4, Chordc1, Pet100, Bnip3, Clcn3, Plekha1, Hk2, Eif3f, Pnisr, Zmym1, Klhl9, Dlx3, RP23-220F20.2,
A930033H14Rik, Mfsd2b, Fhad1, Gckr, H4c12, Stip1, Hspa8, Rnpc3, Ccdc117, Rnf150, Rpl23a, Rnf113a2, Pde8b, Gm14494, Pitpnm3, Frmpd2, Bmp3, Prpf39, Egln1, 2200002D01Rik, Zscan22, Ankrd27, Sgtb, Slf2, Plekhg4

Down-regulated or lower (250):
Ubc, Ppp1r10, GM29236, Hkdc1, Adcy1, Skida1, Atf5, Ubtd1, Slc6a8, Tcerg1, Rhoc, Ddx27, Syt1, Eloa, Sfxn5, Mbnl2, Cst3, Asxl3, Kif1b, Slc38a1, Hemk2, Mthfd1, Pcmtd2, Prr12, Ubb,
Nol6, Prss56, Patl1, Lynx1, Gm8797, Ftsj3, Actb, Lrp4, Rem2, Bend3, Hnrnpa0, Kdm4a, Cpt1a, Rab30, Slc20a2, Slc7a5, Arfgef1, Dchs1, BB114814, Slc7a1, Grik5, Rptor, Pex19, Mfn2, Bdnf,
Trim9, Hnrnpa3, Ap2a2, Lsm14b, Tmem170, Rnf123, Sv2a, Wdr89, Pigt, Pcdha6, Rrs1, Pcsk1, Pcbp3, Tpbgl, Ranbp2, Dkk3, Nhp2, Eprs1, Sag, Emc8, Sema6c, Jph1, Sf3b3, Gng4, Fhod3,
Eif4a3, Mat2a, Arid5b, Myh7b, Lingo1, Ccnjl, Nptxr, Kcnj10, Fscn1, Vps52, Gm14410, Sh2d5, Cacna2d2, Cdcp3, Cxcl14, Asrgl1, Mnt, Actg1, Tollip, Cxxc5, Hspb6, Rbm3, Wnk2, Ankrd33b, Slc30a5,
Tesk1, Rcc1l, Wdr46, Hdac5, Prpf8, Rpusd2, Map1a, Trim66, Clcn7, Prpf19, BC027072, Hnrnpa1, Vac14, Prox1, Hmgb3, Psd, Ncdn, Jchain, Hif1a, Hlcs, Tmem127, Ipo4, Cdr2, Dscaml1, Gm5466,
Grip1, Guca1a, Stc1, Rusc2, Nudcd3, Camk2a, Ptprg, Gars1, Nup214, Doc2b, Strip2, Sptan1, Glmn, Tnfsfm13, Trpc1, Spon2, Mrps28, Adgrb2, Zbtb47, Mepce, Klhdc3, Klf16, Ncam1, Pdzph1, Klhl36,
Cbarp, Cartpt, Gak, Ly6c1, Guca1b, 1500011B03Rik, Ddx21, Akap6, Rgs20, Usp47, Map4, Hcls1, Lzic, Dnmt3a, Zfp593os, Tmub1, Stxbp1, Per1, Csdc2, Tceal5, Med13l, Csmd1, Ehd4, Col19a1, Acvr2b,
Uri1, Nap1l5, Ints1, Vgf, Cacng4, Nptx1, Cep170b, Abhd16a, Dyrk2, Ca8, Gucy2e, Dclk1, Mybbp1a, Gpr3, Slc7a8, Hdac9, Sesn2, Pros1, Dio2, Casp7, Bbs1, Vtn, Arhgef26, Acadm, Nr4a3,
Sgip1, Mtss2, Nxnl1, Cdkn1a, Antxr2, Dtx1, Ppp2r2b, Cdh4, Pdzd8, Dusp4, Pla2r1, Rapgef1, Taf4b, Pom121, Hcn1, Memo1, Grina, Klhl3, Hpcal1, Prkab1, Myo10, Adrb1, Hnrnpdl, Dpf3, Lrrc8b,
Iqsec1, Asns, Vldlr, Rbp3, Mast2, Smarcd1, Klhl23, Them6, Ssbp4, Arr3, Odc1, Med16, Tnfsf12, Dmwd, Slco5a1, Rs1, Vps9d1, Map1b, Espn, Ddx46, Rrp1b, Hcfc1, Mtmr10, Dcdc2a, Ifrd1
